# CPC006 NCIH596 6H-dorsomorphin dihydrochloride-10.0

Organism: Homo sapiens
Source: Enrichr library LINCS L1000 Chem Pert
Set type: genes differentially expressed after treatment with a drug or compound
Resource: https://clue.io/

Up-regulated or higher (99):
SFN, AHCYL2, MTMR7, NALF2, BCKDHB, DECR2, ADAMTS8, TGM2, IER3IP1, ARHGAP35, PPFIBP2, CA4, SLC26A1, COPS7B, ZNF512B, PRKCI, DPYSL4, ZNF821, IL22RA1, PRPF18, LAMB4, OPRM1, GYG2, JUN, PGRMC1,
DYRK2, ZNF83, ALDH1A3, NRP1, CYP2J2, PODNL1, IGHM, KIF17, CYP51A1, ANGPT2, PRCP, COPZ1, AMDHD2, DDB2, IFT81, NPM1, ATP2B1, ADAM10, PTPRC, CALU, GABBR2, PATJ, NQO2, CD4, KCNH4,
CD3G, ATXN2L, ALDOC, ATP2A3, ITGB4, HNRNPA3, CHML, HUNK, TGFB2, MTCL1, CALHM2, XK, DEFB1, CBFA2T2, ZNF862, TBC1D1, PIGF, CD40, HIC2, DHRS12, C11orf71, RHOV, ALDH3A2, FBXO24, KCNMA1,
PRY, RIPOR1, COPS8, CCDC81, CLCNKB, RPAIN, PTPN22, HDAC6, FRZB, CLPP, NOX4, TMEM106C, DTNA, CCDC59, BEX4, CEP76, HAVCR1, UBQLN2, GCLC, NOTCH1, ASAP2, ADARB1, NR0B2, UBE2C

Down-regulated or lower (83):
- AAK1 (AP2 associated kinase 1)
- ABCG1 (ATP binding cassette subfamily G member 1)
- AICDA (activation induced cytidine deaminase)
- AP3S2 (adaptor related protein complex 3 subunit sigma 2)
- APEH (acylaminoacyl-peptide hydrolase)
- APOC4 (apolipoprotein C4)
- ARID5B (AT-rich interaction domain 5B)
- ARL1 (ARF like GTPase 1)
- ASGR2 (asialoglycoprotein receptor 2)
- BABAM2 (BRISC and BRCA1 A complex member 2)
- BAZ2A (bromodomain adjacent to zinc finger domain 2A)
- BBS4 (Bardet-Biedl syndrome 4)
- BFAR (bifunctional apoptosis regulator)
- BLOC1S1 (biogenesis of lysosomal organelles complex 1 subunit 1)
- BRCA2 (BRCA2 DNA repair associated)
- BTG3 (BTG anti-proliferation factor 3)
- CADM4 (cell adhesion molecule 4)
- CASP3 (caspase 3)
- CD84 (CD84 molecule)
- CD86 (CD86 molecule)
- CDC42 (cell division cycle 42)
- CENPC (centromere protein C)
- CENPM (centromere protein M)
- CFLAR (CASP8 and FADD like apoptosis regulator)
- CRYGC (crystallin gamma C)
- CTSD (cathepsin D)
- DCAF8 (DDB1 and CUL4 associated factor 8)
- DDX19A (DEAD-box helicase 19A)
- DEGS1 (delta 4-desaturase, sphingolipid 1)
- DIP2A (DIP2 acetate--CoA ligase A)
- DNAJA3 (DnaJ heat shock protein family (Hsp40) member A3)
- DNAJC1 (DnaJ heat shock protein family (Hsp40) member C1)
- DNAJC12 (DnaJ heat shock protein family (Hsp40) member C12)
- DNTTIP2 (deoxynucleotidyltransferase terminal interacting protein 2)
- EHD1 (EH domain containing 1)
- EIF1AX (eukaryotic translation initiation factor 1A X-linked)
- EIF4B (eukaryotic translation initiation factor 4B)
- EML3 (EMAP like 3)
- EWSR1 (EWS RNA binding protein 1)
- FERMT2 (FERM domain containing kindlin 2)
- FOXG1 (forkhead box G1)
- FPR3 (formyl peptide receptor 3)
- GAP43 (growth associated protein 43)
- GNG11 (G protein subunit gamma 11)
- GOSR2 (golgi SNAP receptor complex member 2)
- HEMK1 (HemK methyltransferase 1, mitochondrial release factors N(5)-glutamine)
- HFE (homeostatic iron regulator)
- HOXD10 (homeobox D10)
- HOXD11 (homeobox D11)
- HPRT1 (hypoxanthine phosphoribosyltransferase 1)
- HSD17B11 (hydroxysteroid 17-beta dehydrogenase 11)
- HSPH1 (heat shock protein family H (Hsp110) member 1)
- IDH2 (isocitrate dehydrogenase (NADP(+)) 2)
- INPP1 (inositol polyphosphate-1-phosphatase)
- IPO13 (importin 13)
- JMJD6 (jumonji domain containing 6, arginine demethylase and lysine hydroxylase)
- KIF14 (kinesin family member 14)
- LYRM1 (LYR motif containing 1)
- MAMLD1 (mastermind like domain containing 1)
- MELK (maternal embryonic leucine zipper kinase)
- P4HTM (prolyl 4-hydroxylase, transmembrane)
- PAFAH1B3 (platelet activating factor acetylhydrolase 1b catalytic subunit 3)
- PGRMC1 (progesterone receptor membrane component 1)
- PHGDH (phosphoglycerate dehydrogenase)
- PSPH (phosphoserine phosphatase)
- RAB27A (RAB27A, member RAS oncogene family)
- RFX5 (regulatory factor X5)
- SEC61A2 (SEC61 translocon subunit alpha 2)
- SGCB (sarcoglycan beta)
- SNTB2 (syntrophin beta 2)
- STAT1 (signal transducer and activator of transcription 1)
- STAT5B (signal transducer and activator of transcription 5B)
- STX1A (syntaxin 1A)
- TWF2 (twinfilin actin binding protein 2)
- VIPAS39 (VPS33B interacting protein, apical-basolateral polarity regulator, spe-39 homolog)
- WDR26 (WD repeat domain 26)
- ZNF783 (zinc finger protein 783)
- ZNHIT2 (zinc finger HIT-type containing 2)
- ZSCAN5A (zinc finger and SCAN domain containing 5A)
- ZSWIM1 (zinc finger SWIM-type containing 1)
- ZWINT (ZW10 interacting kinetochore protein)
- ZXDB (zinc finger X-linked duplicated B)
- ZXDC (ZXD family zinc finger C)
